Organism: Homo sapiens
Source: Enrichr library LINCS L1000 Chem Pert
Set type: genes differentially expressed after treatment with a drug or compound
Resource: https://clue.io/

Up-regulated or higher (37):
IGKC PHLDA2 BTG3 BAG3 IFI6 PTP4A1 DNAJB1 BST2 JMJD6 TSPAN13 DDIT4 IGKV4-1 SEPTIN2 OSBPL10 IGKV1-5 MX1 NPDC1 CFD TPD52L2 IFI44 HSPH1 PMAIP1 HSPA1A SLC7A5 MS4A6A
HSPA8 ISG15 HSPA6 DDIT3 COL5A1 IFI44L FOXF1 DNAJA1 CD55 SERP1 TPD52 HERPUD1

Down-regulated or lower (38):
ACTA2 ACTG2 AKR1C2 C2CD2 CES1 CFI CP CPB1 CXCL5 EMX2 ENPP2 FADS2 FAS GNAI1 ITM2A KRT23 MMP7 MMP9 MYBPC1 MYLK NRN1 PAPSS1 PDLIM3 PDLIM5 RTN2
S100A8 S100A9 SCGB2A2 SDC2 SERPINA1 SFRP1 SMARCA1 SNAP25 SPP1 TAGLN TCF4 TRIM29 WNT5A

Gene set: LJP006 MCF7 3H-geldanamycin-1.11
